LJP008 MCF7 24H-AZ20-10
Homo sapiens, Enrichr library LINCS L1000 Chem Pert

Set type: genes differentially expressed after treatment with a drug or compound
Resource: https://clue.io/

Up-regulated or higher (132):
- CYP1A1 (cytochrome P450 family 1 subfamily A member 1)
- DHRS7 (dehydrogenase/reductase 7)
- TSC22D3 (TSC22 domain family member 3)
- ANXA3 (annexin A3)
- DCLK1 (doublecortin like kinase 1)
- SMAD3 (SMAD family member 3)
- SYT17 (synaptotagmin 17)
- SCNN1A (sodium channel epithelial 1 subunit alpha)
- PHLDA2 (pleckstrin homology like domain family A member 2)
- BTG1 (BTG anti-proliferation factor 1)
- TRIM22 (tripartite motif containing 22)
- HSPA2 (heat shock protein family A (Hsp70) member 2)
- GALNT7 (polypeptide N-acetylgalactosaminyltransferase 7)
- CDKN1A (cyclin dependent kinase inhibitor 1A)
- CD9 (CD9 molecule)
- DARS1 (aspartyl-tRNA synthetase 1)
- CTSL (cathepsin L)
- EPHA2 (EPH receptor A2)
- MTUS1 (microtubule associated scaffold protein 1)
- MBNL2 (muscleblind like splicing regulator 2)
- MMP7 (matrix metallopeptidase 7)
- GOLGA8A (golgin A8 family member A)
- PRAME (PRAME nuclear receptor transcriptional regulator)
- VCL (vinculin)
- GATA3 (GATA binding protein 3)
- DACH1 (dachshund family transcription factor 1)
- MGLL (monoglyceride lipase)
- ALDH1A3 (aldehyde dehydrogenase 1 family member A3)
- TBC1D8 (TBC1 domain family member 8)
- SQSTM1 (sequestosome 1)
- SERPINB5 (serpin family B member 5)
- NR2F2 (nuclear receptor subfamily 2 group F member 2)
- TRIM33 (tripartite motif containing 33)
- LETMD1 (LETM1 domain containing 1)
- SCCPDH (saccharopine dehydrogenase (putative))
- AQP3 (aquaporin 3 (Gill blood group))
- SLC39A6 (solute carrier family 39 member 6)
- DUSP4 (dual specificity phosphatase 4)
- NFKBIA (NFKB inhibitor alpha)
- S100P (S100 calcium binding protein P)
- PPARG (peroxisome proliferator activated receptor gamma)
- ITGB5 (integrin subunit beta 5)
- NINL (ninein like)
- RND3 (Rho family GTPase 3)
- TBX3 (T-box transcription factor 3)
- RTN2 (reticulon 2)
- RAP1GAP (RAP1 GTPase activating protein)
- MLPH (melanophilin)
- RAB29 (RAB29, member RAS oncogene family)
- CTSH (cathepsin H)
- CCNG1 (cyclin G1)
- RNF128 (ring finger protein 128)
- MID1 (midline 1)
- ALDH7A1 (aldehyde dehydrogenase 7 family member A1)
- TCN1 (transcobalamin 1)
- SAT1 (spermidine/spermine N1-acetyltransferase 1)
- HSPA6 (heat shock protein family A (Hsp70) member 6)
- H2AC6 (H2A clustered histone 6)
- AREG (amphiregulin)
- F2RL1 (F2R like trypsin receptor 1)
- CCL5 (C-C motif chemokine ligand 5)
- MVP (major vault protein)
- QPCT (glutaminyl-peptide cyclotransferase)
- PFKFB3 (6-phosphofructo-2-kinase/fructose-2,6-biphosphatase 3)
- LGALS3 (galectin 3)
- NT5E (5'-nucleotidase ecto)
- NEDD9 (neural precursor cell expressed, developmentally down-regulated 9)
- KRT7 (keratin 7)
- DDB2 (damage specific DNA binding protein 2)
- FOSB (FosB proto-oncogene, AP-1 transcription factor subunit)
- SPATA20 (spermatogenesis associated 20)
- TFF1 (trefoil factor 1)
- TPD52L1 (TPD52 like 1)
- FOSL1 (FOS like 1, AP-1 transcription factor subunit)
- LRP10 (LDL receptor related protein 10)
- STAR (steroidogenic acute regulatory protein)
- RAI2 (retinoic acid induced 2)
- BTG2 (BTG anti-proliferation factor 2)
- ST6GALNAC2 (ST6 N-acetylgalactosaminide alpha-2,6-sialyltransferase 2)
- PTGER4 (prostaglandin E receptor 4)
- BHLHE41 (basic helix-loop-helix family member e41)
- IL13RA1 (interleukin 13 receptor subunit alpha 1)
- SULT1C2 (sulfotransferase family 1C member 2)
- MITF (melanocyte inducing transcription factor)
- RPS6KA5 (ribosomal protein S6 kinase A5)
- CAMK2N1 (calcium/calmodulin dependent protein kinase II inhibitor 1)
- UCP2 (uncoupling protein 2)
- MYO6 (myosin VI)
- CEACAM5 (CEA cell adhesion molecule 5)
- EGR1 (early growth response 1)
- HOXB7 (homeobox B7)
- SNHG32 (small nucleolar RNA host gene 32)
- LAMB3 (laminin subunit beta 3)
- NEBL (nebulette)
- TACSTD2 (tumor associated calcium signal transducer 2)
- SLC2A10 (solute carrier family 2 member 10)
- IGBP1 (immunoglobulin binding protein 1)
- ATF3 (activating transcription factor 3)
- IER5 (immediate early response 5)
- AMIGO2 (adhesion molecule with Ig like domain 2)
- PLIN2 (perilipin 2)
- MATN2 (matrilin 2)
- SELENOP (selenoprotein P)
- IGFBP2 (insulin like growth factor binding protein 2)
- ZNF185 (zinc finger protein 185 with LIM domain)
- GADD45A (growth arrest and DNA damage inducible alpha)
- CIRBP (cold inducible RNA binding protein)
- ANXA13 (annexin A13)
- SCUBE2 (signal peptide, CUB domain and EGF like domain containing 2)
- NOP53 (NOP53 ribosome biogenesis factor)
- MARCKSL1 (MARCKS like 1)
- RPS27L (ribosomal protein S27 like)
- POLD4 (DNA polymerase delta 4, accessory subunit)
- PDGFA (platelet derived growth factor subunit A)
- CLTB (clathrin light chain B)
- GDF15 (growth differentiation factor 15)
- RPL22 (ribosomal protein L22)
- HOXB6 (homeobox B6)
- CLIC3 (CLIC family member 3)
- ZMAT3 (zinc finger matrin-type 3)
- AGR2 (anterior gradient 2, protein disulphide isomerase family member)
- SMARCC1 (SWI/SNF related BAF chromatin remodeling complex subunit C1)
- SORL1 (sortilin related receptor 1)
- SRPX (sushi repeat containing protein X-linked)
- FHL2 (four and a half LIM domains 2)
- ABCC3 (ATP binding cassette subfamily C member 3)
- FDXR (ferredoxin reductase)
- MCL1 (MCL1 apoptosis regulator, BCL2 family member)
- HMOX1 (heme oxygenase 1)
- DAAM1 (dishevelled associated activator of morphogenesis 1)
- OLFM4 (olfactomedin 4)
- PLAAT3 (phospholipase A and acyltransferase 3)

Down-regulated or lower (97):
ACAT2, ACTB, ANKRD49, ASNS, ATAD2, AUTS2, C6orf62, CA2, CCNE2, CD52, CD58, CDC25A, CDC6, CHEK1, CHEK2, CIT, CKS1B, CRELD2, CRLF1, CXCL2, DHX9, DOCK4, DSCC1, DTL, ENO1,
FABP5, FASN, FEN1, FH, FN1, GINS2, GJA1, GRWD1, GTF2A2, GUCY1A1, HAT1, HELLS, IGL, IL7R, IMPA2, ISOC1, JCHAIN, LMNB1, LMO4, LRIG1, MCAM, MCM10, MCM5, MCM6, MFAP2,
MUC4, MYBL1, NCAPH, NXN, OAZ1, OIP5, P4HTM, PID1, PLCXD1, PPIB, PPP2R1B, PRDX2, PSMC3, PXDN, PXMP2, RBX1, RFC3, RFC4, S100A9, SCML1, SCRG1, SDC2, SDHC, SELENOW, SERPINA1,
SERPINA6, SFRP1, SHC1, SKP2, SLC16A3, SLC25A14, SLC2A3, SNRPA1, SNRPB, SPTSSA, TAGLN2, TFRC, TMED2, TMEM14B, TMPO, TMSB15A, TNFAIP6, VDAC3, XIST, YWHAH, ZNF331, ZWILCH
